Set: CPC005 HA1E 6H-periplocymarin-10.0
Species: Homo sapiens
Database: Enrichr library LINCS L1000 Chem Pert
Set type: genes differentially expressed after treatment with a drug or compound
Resource: https://clue.io/

Up-regulated or higher (104):
- AASS (aminoadipate-semialdehyde synthase)
- ACSF2 (acyl-CoA synthetase family member 2)
- ADAMTS7 (ADAM metallopeptidase with thrombospondin type 1 motif 7)
- AKR1B1 (aldo-keto reductase family 1 member B)
- ALMS1 (ALMS1 centrosome and basal body associated protein)
- AMDHD2 (amidohydrolase domain containing 2)
- ANGPT2 (angiopoietin 2)
- AP2S1 (adaptor related protein complex 2 subunit sigma 1)
- APOO (apolipoprotein O)
- AQP1 (aquaporin 1 (Colton blood group))
- ARHGAP28 (Rho GTPase activating protein 28)
- ARID5B (AT-rich interaction domain 5B)
- ASAP2 (ArfGAP with SH3 domain, ankyrin repeat and PH domain 2)
- ATP11A (ATPase phospholipid transporting 11A)
- ATP2B3 (ATPase plasma membrane Ca2+ transporting 3)
- ATP5F1D (ATP synthase F1 subunit delta)
- BAG4 (BAG cochaperone 4)
- BAZ2A (bromodomain adjacent to zinc finger domain 2A)
- BBIP1 (BBSome interacting protein 1)
- BCL6 (BCL6 transcription repressor)
- BET1 (Bet1 golgi vesicular membrane trafficking protein)
- BMP1 (bone morphogenetic protein 1)
- BTBD7 (BTB domain containing 7)
- BTD (biotinidase)
- C11orf71 (chromosome 11 open reading frame 71)
- CALU (calumenin)
- CARMIL1 (capping protein regulator and myosin 1 linker 1)
- CCDC59 (coiled-coil domain containing 59)
- CCL18 (C-C motif chemokine ligand 18)
- CD8B (CD8 subunit beta)
- CENPS (centromere protein S)
- CEP76 (centrosomal protein 76)
- CLDN7 (claudin 7)
- COIL (coilin)
- DDX28 (DEAD-box helicase 28)
- DDX60 (DExD/H-box helicase 60)
- DHRS7 (dehydrogenase/reductase 7)
- DTNA (dystrobrevin alpha)
- E2F4 (E2F transcription factor 4)
- ECPAS (Ecm29 proteasome adaptor and scaffold)
- EMC7 (ER membrane protein complex subunit 7)
- ERBB3 (erb-b2 receptor tyrosine kinase 3)
- ESR1 (estrogen receptor 1)
- FAM149B1 (family with sequence similarity 149 member B1)
- FAM234B (family with sequence similarity 234 member B)
- GNG5 (G protein subunit gamma 5)
- GTF2H2B (general transcription factor IIH subunit 2B (pseudogene))
- GYG2 (glycogenin 2)
- HAVCR1 (hepatitis A virus cellular receptor 1)
- HBB (hemoglobin subunit beta)
- HDAC6 (histone deacetylase 6)
- HDGFL3 (HDGF like 3)
- HEATR1 (HEAT repeat containing 1)
- HNF4G (hepatocyte nuclear factor 4 gamma)
- IFT122 (intraflagellar transport 122)
- IL13RA1 (interleukin 13 receptor subunit alpha 1)
- ITCH (itchy E3 ubiquitin protein ligase)
- IVNS1ABP (influenza virus NS1A binding protein)
- JPT2 (Jupiter microtubule associated homolog 2)
- KCTD5 (potassium channel tetramerization domain containing 5)
- KIAA0319L (KIAA0319 like)
- KIF5C (kinesin family member 5C)
- LDB3 (LIM domain binding 3)
- LMO4 (LIM domain only 4)
- MYOZ2 (myozenin 2)
- NABP1 (nucleic acid binding protein 1)
- NALF1 (NALCN channel auxiliary factor 1)
- NRF1 (nuclear respiratory factor 1)
- PHKB (phosphorylase kinase regulatory subunit beta)
- PLSCR2 (phospholipid scramblase 2)
- PLXDC1 (plexin domain containing 1)
- PLXNA1 (plexin A1)
- POLR1C (RNA polymerase I and III subunit C)
- PPIL2 (peptidylprolyl isomerase like 2)
- PPP1R14B (protein phosphatase 1 regulatory inhibitor subunit 14B)
- PPP2R5B (protein phosphatase 2 regulatory subunit B'beta)
- PPP2R5C (protein phosphatase 2 regulatory subunit B'gamma)
- PRCP (prolylcarboxypeptidase)
- PRKAG2 (protein kinase AMP-activated non-catalytic subunit gamma 2)
- PRPF18 (pre-mRNA processing factor 18)
- PSMD10 (proteasome 26S subunit, non-ATPase 10)
- PTMA (prothymosin alpha)
- RAD50 (RAD50 double strand break repair protein)
- RFPL2 (ret finger protein like 2)
- RGL2 (ral guanine nucleotide dissociation stimulator like 2)
- RHOV (ras homolog family member V)
- SH3BP5 (SH3 domain binding protein 5)
- SLC22A1 (solute carrier family 22 member 1)
- SLC29A1 (solute carrier family 29 member 1 (Augustine blood group))
- SNAPC3 (small nuclear RNA activating complex polypeptide 3)
- SOD2 (superoxide dismutase 2)
- SOX11 (SRY-box transcription factor 11)
- SPPL2B (signal peptide peptidase like 2B)
- SRC (SRC proto-oncogene, non-receptor tyrosine kinase)
- SYK (spleen associated tyrosine kinase)
- TBC1D1 (TBC1 domain family member 1)
- TCF25 (TCF25 ribosome quality control complex subunit)
- TRAM2 (translocation associated membrane protein 2)
- TSKU (tsukushi, small leucine rich proteoglycan)
- UBE2C (ubiquitin conjugating enzyme E2 C)
- UBQLN2 (ubiquilin 2)
- UTP14A (UTP14A small subunit processome component)
- XBP1 (X-box binding protein 1)
- ZC3H7B (zinc finger CCCH-type containing 7B)

Down-regulated or lower (94):
AP1M2 HFE ACOT7 YME1L1 IGHM PRLH RECK BBIP1 GNAT1 DNAJC4 COASY HPCAL4 ATF7IP PVRIG DOCK6 DDR1 RFC2 TFDP1 HBS1L BMP8B DHRS2 PCM1 AVIL HSPH1 PSMC6
GAR1 BIRC3 CALM1 EGFR DNAH3 TP53BP1 NT5DC2 EMC8 BABAM2 BBS4 CYREN COL8A1 HLTF ZNF586 LYRM1 GJB3 PFKL ZNF83 RETREG2 ITIH4 ZSCAN2 COX5A FAM53B CREBZF CREBL2
ADH5 CRELD1 EID1 FSHB SUGCT PRKCQ FOXO4 CENPC MELK IDH2 CCNF JMJD7 GSTZ1 FHL1 CYP2E1 ZSCAN18 CRLF1 ZNF821 APRT ATAD2 H2BC8 PRB1 PPP1R17 EIF2D ANAPC5
APOOL TMEM258 COL18A1 EML3 GABRP FZD9 BCAT2 FAM120A ERLIN2 CD7 GSDMD ALDH7A1 HLF ADAM28 MMP1 AMACR ACAA1 GZMK RASA1
